azaperone
Homo sapiens, DSigDB

Evidence: expression signature from Connectivity Map microarrays

Down in PC3 cells (1):
CYP1B1

Up in PC3 cells (1):
- IRF9 (interferon regulatory factor 9)
